Organism: Homo sapiens
Source: CM4AI KOLF21J CRISPRi Gene Perturbation Atlas, Harmonizome

Up-regulated genes (214):
ACOD1, ACOT4, ACSM4, ACTC1, ACY3, ADAMTSL2, ADCY2, ADCYAP1, AKR7L, ALDH3B1, ALDOC, ALG10B, AMZ1, APOBEC3A, AQP6, ARHGAP15, ASPA, BAD, BARHL1, BCAS1, BTK, C10orf105, C1orf141, C1orf21, C1orf50,
C1orf53, C3AR1, CABLES2, CASP7, CASTOR1, CATSPERZ, CCDC190, CCDC89, CCL19, CD14, CD300LF, CHD5, CILK1, CKAP2, CLEC14A, CLRN2, COX8C, CRB1, CSAG3, CSTA, CX3CR1, CYP1A1, DDX23, DHH, DHRS7C,
DIRAS2, DNAAF1, DNAH12, DPCD, DQX1, DYNLRB1, ELOA2, EPCIP, ERICH3, ESX1, F2RL2, FAM162A, FAM209B, FAM219A, FAM240A, FCRLB, FGD2, FNIP1, GCSAM, GDPD3, GJA3, GLOD5, GLYAT, GON7, GPC6,
GPR12, GRAP2, GRIA2, GRIPAP1, GRM6, GSC2, HAO2, HHATL, HIGD1B, HLA-DQA1, HLA-DQB2, HMGB4, HNF1A, HNF1B, HSD3B2, IBSP, IL5, IRAG2, ITGAL, ITPKA, KCNH7, KLRF1, LAMP3, LGALS12, LHX9,
MAB21L1, MAGEB1, MAGEC3, MB, MBD5, MBOAT1, MGLL, MOB3B, MOSPD3, MPO, MPP2, MS4A5, MUC1, MVB12A, MYH4, NACA2, NAPA, NECAP2, NKX2-6, NKX6-2, NNMT, NTN3, NTN5, NUF2, ODF2,
OIT3, OLFM4, OR10A4, OR10AG1, OR2L2, OR52P1, OR56A4, OR6X1, P2RX6, P2RY13, P3H1, PADI1, PCDHA3, PCDHGC5, PIGU, PITX1, PLEKHJ1, PRR3, PTPN7, PTPRH, R3HDML, RARG, RAX, RBM20, RCN2,
RDH16, RECQL, REELD1, RFX6, RILPL1, RPA4, RS1, RSPH10B, RSPH4A, RTL9, RTP4, SFTPA2, SHROOM3, SIRPG, SLC25A37, SLC35G6, SLC38A8, SLC39A4, SMIM5, SNCA, SPANXC, SPATA31G1, SPATS2L, SPRR1B, STARD13,
STON1, SULT1B1, SUMO2, TAF7L, TAPBP, TAS2R1, TAS2R19, TAS2R60, TBC1D10C, TBC1D3I, TBX20, TCEA3, TEX50, TMCO5A, TMEM132D, TMEM72, TMEM86A, TPRX1, TPRX2, TRADD, TREM1, TRIM55, TRIM7, TRPM8, TSPAN16,
TUBB1, UGT1A9, VAV1, VSIG10L2, VTCN1, VWA7, WDR87, WNK4, WNT4, XPNPEP1, ZC3H12D, ZNF492, ZNF593OS, ZSCAN5B

Silenced gene: C21orf58
